# GPR176 knockdown 96h HT29

Organism: Homo sapiens
Source: Enrichr library L1000 Kinase and GPCR Perturbations
Set type: genes differentially expressed after knockdown, knockout, mutation or overexpression of the named gene
Resource: https://clue.io/

Up-regulated or higher (300):
ABCA11P, ABCB9, ABCC5, ACOXL, AHDC1, AIP, AKIRIN1, APC2, ARC, ATP6V0D1, ATP6V0E1, ATRX, AZGP1P1, BAD, BAIAP2, BAZ2B, BCL2L14, BMP2K, BMP3, BORCS6, BORCS8, BRF2, BTBD7, C11orf68, C2CD2,
CACNA1B, CADM4, CARF, CCDC69, CCR7, CCT7, CD28, CD7, CDKN1B, CEP131, CEP295, CFAP43, CIC, CLUL1, CNOT4, COPZ2, CRISP1, CRYBB2P1, CSH2, CSHL1, CTSL, CUZD1, CYP2C18, DAPP1, DBN1,
DDX27, DECR1, DIAPH3, DLL3, DNAJB2, DNAJC4, DNALI1, DPH2, DPY19L1P1, DRD3, DUSP8, E2F2, EAPP, EDEM2, EFHD2, EGFR, EIF3H, EIF4A1, ELF3, ELOA, ELOVL5, EMC9, ENTPD4, ENTPD7, EPB41L2,
EPHA3, ETV2, FAM204A, FARSA, FASTKD4, FBL, FBXL2, FCAR, FGF22, FGF8, FICD, FKBP14, FLT4, FOSL1, FOSL2, FOXH1, FSCN2, GADD45A, GH2, GMPPA, GNL2, GP6, GPC4, GRM8, GRPEL1,
GSC2, GTF2E1, GUCY1B2, H3-4, H3C7, HCRTR1, HECA, HECTD3, HIVEP2, HSF2, HSPA9, HSPBAP1, IDH3B, IGHA1, IL12RB2, IL2, IL26, IL9, INSL6, IPPK, IQCH, IQCK, ISCU, ITCH, JADE2,
JAM3, KDM4A, KDM5A, KDM6B, KEAP1, KHDRBS1, KIF21B, KLHL25, KLHL26, KLHL36, KNL1, KRT19P2, KRT81, L2HGDH, LAMC2, LEPROT, LINC00588, LINC01963, LOC100131298, LOC100506935, LOC57399, LZTS3, MAGEB3, MAP2K3, MAP4K2,
MBTD1, MCCC1, MCF2, MCF2L-AS1, MCTP2, MKRN3, MPP1, MRM3, MROH7, MS4A2, MUC13, MUC7, MYO1C, MYO5A, NAB2, NDUFAF5, NEUROG3, NFKBIB, NFS1, NHERF4, NMT1, NOC4L, NPHS1, NPIPB3, NR4A1,
NTF3, NTRK2, OPA3, OSBP, PABPC1, PCDH11Y, PCDHA2, PCDHGB6, PDE6A, PGK2, PIGR, PKN2, PLD3, PLEKHA2, PMEPA1, POGZ, POMGNT1, POMT2, PPARA, PPFIA3, PPIL6, PPP1R7, PPP2R5A, PPP4R4, PQBP1,
PRKCSH, PRTN3, PSMC4, PTHLH, PTPN2, QRSL1, RABEP1, RALA, RANBP10, RASAL2, RASGRP2, RBM42, RBMX2, RBMXL2, RCAN3, RELB, RIF1, RIN1, RNASEH2A, RNF24, RPGRIP1L, RPL13P5, RPL30, RPL7A, RPS18,
RPS27, RPS4X, RXFP3, SEC14L4, SEC31A, SHH, SLC25A11, SLC25A42, SLC2A4, SLC34A2, SLC4A1, SLC5A12, SMIM2, SPATA31C2, SPATA31F2P, SPICE1, SRD5A2, SSTR5, STAMBPL1, STARD3, STC2, SULT1A1, SYNE2, TAPT1, TAS2R7,
TASP1, TCL6, TCTN1, TEF, TEX41, TGM4, TKT, TLE1, TLE6, TMC7, TNFRSF4, TOMM20, TPP2, TREX2, TRIM28, TRIM62, TSLIG2, TSPAN2, TTTY2, TWNK, UBR4, USP2, USP8, USPL1, VAMP2,
VEZT, VGLL4, VIL1, VIP, VPS50, VSX1, WDR4, WNT1, WNT10B, WTAP, XPA, XPNPEP1, XPNPEP3, YIPF2, YJU2, YJU2B, ZBTB10, ZBTB7A, ZFPL1, ZIC4, ZMIZ2, ZNF225, ZNF355P, ZNF471, ZXDB

Down-regulated or lower (300):
ABCG4, ACSL6, ADAM17, ADAMTS7, ADCYAP1R1, ADGRF5, ADNP, ADRA1D, AKAP7, ANGEL2, ANXA2P1, ARB2A, ARL5A, ASF1A, ASF1B, ATP13A2, ATP6V1D, ATXN10, ATXN2, B2M, B3GALT1, BAHCC1, BCL2, BPNT1, BRD8,
CAAP1, CAMK1D, CAMSAP1, CARD8, CARM1, CASQ1, CBR4, CCDC177, CCDC82, CCDC85B, CCIN, CCNP, CD248, CD44, CDC23, CDC42, CDC45, CDC6, CENPN, CEP41, CEP85, CFAP410, CFAP74, CFL1, CHD1L,
CHST10, CLCN4, CNDP2, COMMD4, CPA4, CRYBB3, CSTPP1, CTNNBIP1, CYB561, CYP1A2, DENND1C, DHFR, DIAPH2-AS1, DKFZP434A062, DLGAP2, DMD, DNAAF8, DNAH2, DNAJC8, DPYD, DSCC1, DTNB, DUX4L8, EFR3B, EGFL6,
ELN, ELOVL6, EML3, EPB41, EPHB4, ERC2-IT1, EXO1, EXOSC2, FAM106A, FAM50B, FASTKD2, FBN1, FIRRM, FSCN3, GABPB1-IT1, GABRA3, GALNT11, GAP43, GEMIN4, GGA2, GJC2, GLO1, GNAS, GNRH2, GREB1,
GRWD1, GSN-AS1, GYPE, HCG9, HDAC3, HEG1, HEXA-AS1, HIF3A, HIGD1B, HIRIP3, HLA-A, HLA-DOA, HLA-DRB1, HOXB3, HOXC8, HTR3A, HTT, HYDIN, IGF2BP2, IKZF4, IL2RG, INPP5D, IRF5, IRGC, ITGB1BP1,
JAG2, JAK3, JPT2, KANK3, KCNJ1, KCNK15, KIR2DL3, KIR2DL5A, KIR2DS1, KIR3DX1, KLHDC10, KMT5A, KPNA1, KRT83, LATS1, LCOR, LGALS13, LOC100130331, LOC100506162, LOC100507164, LOC730227, LOC79999, LOC92249, LPCAT3, MADCAM1,
MAP7D3, MAPT, MCM10, MGMT, MOS, MPHOSPH9, MRPL34, MRS2, MTOR, MYBL2, MYO3A, NAALADL1, NAG18, NAGA, NBR2, NCK1, NEK2, NEMP1, NHERF2, NPAP1, NPPA, NRP2, NRXN3, NSD2, NTN1,
NTNG1, NUP50, NUP85, OR1D2, OR2B6, OR52A1, OR7C2, PAFAH1B1, PALB2, PANK2, PAX6, PCDHGA3, PCLO, PLA2G6, PLEKHO2, PNLIPRP1, POLR1G, POU2F3, PPP1R2C, PRKAR1A, PRKAR1B, PRMT8, PROP1, PRRC2A, PRSS2,
PRSS22, PSMC2, PTGDR, PTP4A2, PUM3, PVT1, PWP1, QRICH1, RB1, RBL1, RBM12, RBM12B-AS1, RBMS3, REEP5, REG1A, RELN, REST, RFC2, RFC5, RFXAP, RGSL1, RLBP1, RNASEH2B, RNFT1, ROBO4,
RPL39, RPRD1A, RPS13, RPS29, RPS6KC1, RRH, RRP15, RRP1B, RXYLT1, SAMM50, SCAND2P, SDHC, SH2D3C, SH3BP2, SH3GL3, SIRPB1, SLC14A2, SLC17A1, SLC24A1, SLC24A2, SLC35B1, SLC35F2, SLC4A5, SLC5A7, SLC9A6,
SLCO2B1, SMC3, SPATA6L, SPINK2, SPTLC3, SRD5A3, SRPRA, SSR1, ST20, STAB1, SUMO3, SYCP1, SYN1, TAL1, TAP2, TAS2R13, TBC1D9B, TCERG1, TET3, TEX30, TFEB, THRAP3, TINF2, TMED2, TMEM267,
TMPO, TRAF3IP3, TRPM3, TSPAN32, TSR3, TTC12, TWF1, UBA5, ULK2, UMPS, USP34, VARS1, VPS13D, VPS26A, VPS26C, WNT3, XBP1, YOD1, ZCCHC2, ZNF556, ZNF639, ZNF75D, ZNF783, ZNF839, ZSCAN32
